Gene set: CRCGN015_MCF10A.TP53.M_24H:J09
Species: Homo sapiens
Database: Harmonizome dataset Carcinogenome Chemical Perturbation Carcinogenicity Signatures
Description: ethinyl estradiol 11.03 um perturbation at 24 h in MCF10A.TP53.M (Carcinogenome)
Set type: small molecule perturbation
Association: gene-small molecule perturbation associations by differential expression of gene following small molecule perturbation
Measurement: gene expression by L1000 assay

Increased expression (15):
ADO PLCB3 CDCA4 ACAA1 TBX2 ALAS1 SATB1 AGR2 GPATCH8 MCUR1 ABL1 CYP2W1 CETN3 TUT1 CDKN1B

Decreased expression (5):
ALDH7A1 DECR1 KCNK1 VPS28 SCN3B
